LJP005 BT20 3H-withaferin-a-3.33
Homo sapiens, Enrichr library LINCS L1000 Chem Pert

Set type: genes differentially expressed after treatment with a drug or compound
Resource: https://clue.io/

Up-regulated or higher (79):
- AKR1C1 (aldo-keto reductase family 1 member C1)
- AKR1C2 (aldo-keto reductase family 1 member C2)
- AKR1C3 (aldo-keto reductase family 1 member C3)
- ASNS (asparagine synthetase (glutamine-hydrolyzing))
- ATF3 (activating transcription factor 3)
- AVPI1 (arginine vasopressin induced 1)
- AXL (AXL receptor tyrosine kinase)
- BAG3 (BAG cochaperone 3)
- CFH (complement factor H)
- CHAC1 (ChaC glutathione specific gamma-glutamylcyclotransferase 1)
- CHORDC1 (cysteine and histidine rich domain containing 1)
- CLGN (calmegin)
- CTH (cystathionine gamma-lyase)
- DDIT3 (DNA damage inducible transcript 3)
- DDIT4 (DNA damage inducible transcript 4)
- DKK1 (dickkopf Wnt signaling pathway inhibitor 1)
- DNAJA1 (DnaJ heat shock protein family (Hsp40) member A1)
- DNAJB1 (DnaJ heat shock protein family (Hsp40) member B1)
- DNAJB4 (DnaJ heat shock protein family (Hsp40) member B4)
- DUSP1 (dual specificity phosphatase 1)
- DUSP2 (dual specificity phosphatase 2)
- DUSP5 (dual specificity phosphatase 5)
- EFNB2 (ephrin B2)
- EGR1 (early growth response 1)
- EGR3 (early growth response 3)
- FOS (Fos proto-oncogene, AP-1 transcription factor subunit)
- FOSB (FosB proto-oncogene, AP-1 transcription factor subunit)
- FOSL1 (FOS like 1, AP-1 transcription factor subunit)
- GEM (GTP binding protein overexpressed in skeletal muscle)
- GNE (glucosamine (UDP-N-acetyl)-2-epimerase/N-acetylmannosamine kinase)
- H1-0 (H1.0 linker histone)
- HBEGF (heparin binding EGF like growth factor)
- HMGCS1 (3-hydroxy-3-methylglutaryl-CoA synthase 1)
- HMOX1 (heme oxygenase 1)
- HSPA1A (heat shock protein family A (Hsp70) member 1A)
- HSPA2 (heat shock protein family A (Hsp70) member 2)
- HSPA6 (heat shock protein family A (Hsp70) member 6)
- HSPH1 (heat shock protein family H (Hsp110) member 1)
- IDI1 (isopentenyl-diphosphate delta isomerase 1)
- IER2 (immediate early response 2)
- IER5 (immediate early response 5)
- IFI27 (interferon alpha inducible protein 27)
- IFRD1 (interferon related developmental regulator 1)
- INSIG1 (insulin induced gene 1)
- JMJD6 (jumonji domain containing 6, arginine demethylase and lysine hydroxylase)
- JUN (Jun proto-oncogene, AP-1 transcription factor subunit)
- JUNB (JunB proto-oncogene, AP-1 transcription factor subunit)
- KDM5A (lysine demethylase 5A)
- KLF2 (KLF transcription factor 2)
- KLF4 (KLF transcription factor 4)
- KLHDC10 (kelch domain containing 10)
- LDLR (low density lipoprotein receptor)
- MAFF (MAF bZIP transcription factor F)
- MAP2K3 (mitogen-activated protein kinase kinase 3)
- MAPKAPK5 (MAPK activated protein kinase 5)
- MCL1 (MCL1 apoptosis regulator, BCL2 family member)
- ME1 (malic enzyme 1)
- NEDD4L (NEDD4 like E3 ubiquitin protein ligase)
- NKX3-1 (NK3 homeobox 1)
- NR4A1 (nuclear receptor subfamily 4 group A member 1)
- NR4A2 (nuclear receptor subfamily 4 group A member 2)
- PHLDA1 (pleckstrin homology like domain family A member 1)
- PMAIP1 (phorbol-12-myristate-13-acetate-induced protein 1)
- POPDC3 (popeye domain cAMP effector 3)
- PPP1R15A (protein phosphatase 1 regulatory subunit 15A)
- PTGDS (prostaglandin D2 synthase)
- RHOB (ras homolog family member B)
- SAR1A (secretion associated Ras related GTPase 1A)
- SATB2 (SATB homeobox 2)
- SIK1 (salt inducible kinase 1)
- SLC16A7 (solute carrier family 16 member 7)
- SLC7A11 (solute carrier family 7 member 11)
- SOX9 (SRY-box transcription factor 9)
- STC2 (stanniocalcin 2)
- TFF3 (trefoil factor 3)
- TUBB2A (tubulin beta 2A class IIa)
- VCAM1 (vascular cell adhesion molecule 1)
- WIF1 (Wnt inhibitory factor 1)
- ZFP36 (ZFP36 zinc finger CCCH-type)

Down-regulated or lower (38):
- ADD3 (adducin 3)
- APMAP (adipocyte plasma membrane associated protein)
- BGN (biglycan)
- CAMK2N1 (calcium/calmodulin dependent protein kinase II inhibitor 1)
- CAMP (cathelicidin antimicrobial peptide)
- CD24 (CD24 molecule)
- CD93 (CD93 molecule)
- COL4A5 (collagen type IV alpha 5 chain)
- COL5A2 (collagen type V alpha 2 chain)
- CRABP2 (cellular retinoic acid binding protein 2)
- CYP4B1 (cytochrome P450 family 4 subfamily B member 1)
- DIO1 (iodothyronine deiodinase 1)
- FAM120A (family with sequence similarity 120 member A)
- GOLGA8A (golgin A8 family member A)
- GOLGA8B (golgin A8 family member B)
- GTPBP8 (GTP binding protein 8)
- H4C3 (H4 clustered histone 3)
- HES1 (hes family bHLH transcription factor 1)
- LAMB1 (laminin subunit beta 1)
- LAPTM4B (lysosomal protein transmembrane 4 beta)
- LGALS1 (galectin 1)
- LGALS3 (galectin 3)
- LRRC17 (leucine rich repeat containing 17)
- LTF (lactotransferrin)
- MMP9 (matrix metallopeptidase 9)
- MYC (MYC proto-oncogene, bHLH transcription factor)
- NFKBIA (NFKB inhibitor alpha)
- OPN3 (opsin 3)
- PCP4 (Purkinje cell protein 4)
- PLAT (plasminogen activator, tissue type)
- POSTN (periostin)
- PTGIS (prostaglandin I2 synthase)
- S100A9 (S100 calcium binding protein A9)
- SDC2 (syndecan 2)
- SFRP1 (secreted frizzled related protein 1)
- TACSTD2 (tumor associated calcium signal transducer 2)
- TM4SF1 (transmembrane 4 L six family member 1)
- XIST (X inactive specific transcript)
